# AF-73-HJ84_10uM

Organism: Homo sapiens
Source: Harmonizome dataset NIBR DRUG-seq U2OS MoA Box Gene Expression Profiles
Set type: drug perturbation
Association: gene-drug perturbation associations by differential expression of gene following drug perturbation
Measurement: gene expression by RNA-seq

Dose=10uM, (1S,2S,5R)-3-N-[(7-chloronaphthalen-1-yl)methyl]-2-N-(pyridin-3-ylmethyl)-3-azabicyclo[3.1.0]hexane-2,3-dicarboxamide, Kallikrein-related Peptidase 7 (KLK7) Inhibitor targeting KLK7 (Novartis, 25144336)

Increased expression (70):
- LGALS3BP (galectin 3 binding protein)
- VIM (vimentin)
- LSM7 (LSM7 homolog, U6 small nuclear RNA and mRNA degradation associated)
- FKBP1A (FKBP prolyl isomerase 1A)
- VAPA (VAMP associated protein A)
- THOC6 (THO complex subunit 6)
- PGP (phosphoglycolate phosphatase)
- RPL18 (ribosomal protein L18)
- RPL28 (ribosomal protein L28)
- SCARA3 (scavenger receptor class A member 3)
- CDC20 (cell division cycle 20)
- UQCRQ (ubiquinol-cytochrome c reductase complex III subunit VII)
- RPL18A (ribosomal protein L18a)
- ATP5F1E (ATP synthase F1 subunit epsilon)
- STOML2 (stomatin like 2)
- MT2A (metallothionein 2A)
- DESI2 (desumoylating isopeptidase 2)
- GAPDH (glyceraldehyde-3-phosphate dehydrogenase)
- PSMB3 (proteasome 20S subunit beta 3)
- NDUFS4 (NADH:ubiquinone oxidoreductase subunit S4)
- LGALS1 (galectin 1)
- SKP1 (S-phase kinase associated protein 1)
- NDUFA11 (NADH:ubiquinone oxidoreductase subunit A11)
- ZNF740 (zinc finger protein 740)
- URGCP-MRPS24 (URGCP-MRPS24 readthrough)
- RPS21 (ribosomal protein S21)
- PSMB5 (proteasome 20S subunit beta 5)
- MT1E (metallothionein 1E)
- RHOG (ras homolog family member G)
- COX7C (cytochrome c oxidase subunit 7C)
- PLCB3 (phospholipase C beta 3)
- MYL6 (myosin light chain 6)
- RPS28 (ribosomal protein S28)
- SELENOW (selenoprotein W)
- UXT (ubiquitously expressed prefoldin like chaperone)
- RPS5 (ribosomal protein S5)
- FAU (FAU ubiquitin like and ribosomal protein S30 fusion)
- CASTOR1 (cytosolic arginine sensor for mTORC1 subunit 1)
- UBC (ubiquitin C)
- EIF3K (eukaryotic translation initiation factor 3 subunit K)
- NDUFS8 (NADH:ubiquinone oxidoreductase core subunit S8)
- YWHAB (tyrosine 3-monooxygenase/tryptophan 5-monooxygenase activation protein beta)
- TRAPPC2L (trafficking protein particle complex subunit 2L)
- GRINA (glutamate ionotropic receptor NMDA type subunit associated protein 1)
- PKIG (cAMP-dependent protein kinase inhibitor gamma)
- ECI1 (enoyl-CoA delta isomerase 1)
- TRPM3 (transient receptor potential cation channel subfamily M member 3)
- FES (FES proto-oncogene, tyrosine kinase)
- MYL12B (myosin light chain 12B)
- SNU13 (small nuclear ribonucleoprotein 13)
- RPL35 (ribosomal protein L35)
- PFN1 (profilin 1)
- ZNF593 (zinc finger protein 593)
- ELOB (elongin B)
- C19orf33 (chromosome 19 open reading frame 33)
- VPS28 (VPS28 subunit of ESCRT-I)
- RPL11 (ribosomal protein L11)
- GMPR (guanosine monophosphate reductase)
- NUP93 (nucleoporin 93)
- UPP1 (uridine phosphorylase 1)
- PRRX2 (paired related homeobox 2)
- IFITM2 (interferon induced transmembrane protein 2)
- FXYD6-FXYD2 (FXYD6-FXYD2 readthrough)
- ROMO1 (reactive oxygen species modulator 1)
- LDHB (lactate dehydrogenase B)
- UBE2T (ubiquitin conjugating enzyme E2 T)
- NDUFS7 (NADH:ubiquinone oxidoreductase core subunit S7)
- SLC25A6 (solute carrier family 25 member 6)
- DPM3 (dolichyl-phosphate mannosyltransferase subunit 3, regulatory)
- MAPK12 (mitogen-activated protein kinase 12)

Decreased expression (52):
- HNRNPA2B1 (heterogeneous nuclear ribonucleoprotein A2/B1)
- MED10 (mediator complex subunit 10)
- HNRNPD (heterogeneous nuclear ribonucleoprotein D)
- PCBP1 (poly(rC) binding protein 1)
- CNN1 (calponin 1)
- ZNF544 (zinc finger protein 544)
- KPNA6 (karyopherin subunit alpha 6)
- EEF2 (eukaryotic translation elongation factor 2)
- PWP2 (PWP2 small subunit processome component)
- MOB4 (MOB family member 4, phocein)
- KCNAB2 (potassium voltage-gated channel subfamily A regulatory beta subunit 2)
- SLC25A4 (solute carrier family 25 member 4)
- VPS72 (vacuolar protein sorting 72 homolog)
- SNRNP200 (small nuclear ribonucleoprotein U5 subunit 200)
- MAGEA4 (MAGE family member A4)
- UTP20 (UTP20 small subunit processome component)
- UNC119B (unc-119 lipid binding chaperone B)
- BIRC7 (baculoviral IAP repeat containing 7)
- VAT1 (vesicle amine transport 1)
- OS9 (OS9 endoplasmic reticulum lectin)
- WDR20 (WD repeat domain 20)
- SERPINH1 (serpin family H member 1)
- HSPA8 (heat shock protein family A (Hsp70) member 8)
- APEX1 (apurinic/apyrimidinic endodeoxyribonuclease 1)
- POLR3K (RNA polymerase III subunit K)
- DHRSX (dehydrogenase/reductase X-linked)
- ARL4D (ARF like GTPase 4D)
- SPARC (secreted protein acidic and cysteine rich)
- WRNIP1 (WRN helicase interacting protein 1)
- RHNO1 (RAD9-HUS1-RAD1 interacting nuclear orphan 1)
- CLU (clusterin)
- TUFT1 (tuftelin 1)
- ZNF655 (zinc finger protein 655)
- SESN3 (sestrin 3)
- TP53I13 (tumor protein p53 inducible protein 13)
- FDXR (ferredoxin reductase)
- NCAPD2 (non-SMC condensin I complex subunit D2)
- FKBP4 (FKBP prolyl isomerase 4)
- INPP5K (inositol polyphosphate-5-phosphatase K)
- FURIN (furin, paired basic amino acid cleaving enzyme)
- VGLL4 (vestigial like family member 4)
- MTCH1 (mitochondrial carrier 1)
- CYTH3 (cytohesin 3)
- HNRNPH2 (heterogeneous nuclear ribonucleoprotein H2)
- TSR2 (TSR2 ribosome maturation factor)
- USO1 (USO1 vesicle transport factor)
- ATP6AP1 (ATPase H+ transporting accessory protein 1)
- NONO (non-POU domain containing octamer binding)
- TICAM1 (TIR domain containing adaptor molecule 1)
- GDI2 (GDP dissociation inhibitor 2)
- NEIL3 (nei like DNA glycosylase 3)
- TPM1 (tropomyosin 1)

Link: https://pubchem.ncbi.nlm.nih.gov/compound/25144336
